Gene set: metergoline-1606
Species: Homo sapiens
Database: Harmonizome dataset CMAP Signatures of Differentially Expressed Genes for Small Molecules
Set type: small molecule perturbation
Association: gene-small molecule associations by differential expression of gene following small molecule perturbation
Measurement: gene expression by microarray

Increased expression (99):
- AAMDC (adipogenesis associated Mth938 domain containing)
- ACP6 (acid phosphatase 6, lysophosphatidic)
- AKR7A2 (aldo-keto reductase family 7 member A2)
- AMBRA1 (autophagy and beclin 1 regulator 1)
- ARHGEF15 (Rho guanine nucleotide exchange factor 15)
- ASB8 (ankyrin repeat and SOCS box containing 8)
- ATXN2 (ataxin 2)
- AVEN (apoptosis and caspase activation inhibitor)
- C11orf21 (chromosome 11 open reading frame 21)
- CCL20 (C-C motif chemokine ligand 20)
- CCL4 (C-C motif chemokine ligand 4)
- CLN8 (CLN8 transmembrane ER and ERGIC protein)
- CXCL8 (C-X-C motif chemokine ligand 8)
- CYLD (CYLD lysine 63 deubiquitinase)
- DHCR7 (7-dehydrocholesterol reductase)
- DNAJB9 (DnaJ heat shock protein family (Hsp40) member B9)
- E2F1 (E2F transcription factor 1)
- EGR3 (early growth response 3)
- EMC1 (ER membrane protein complex subunit 1)
- ENOX2 (ecto-NOX disulfide-thiol exchanger 2)
- EPB41L2 (erythrocyte membrane protein band 4.1 like 2)
- FASTK (Fas activated serine/threonine kinase)
- FEZ2 (fasciculation and elongation protein zeta 2)
- G6PD (glucose-6-phosphate dehydrogenase)
- GABRR2 (gamma-aminobutyric acid type A receptor subunit rho2)
- GFER (growth factor, augmenter of liver regeneration)
- GGA2 (golgi associated, gamma adaptin ear containing, ARF binding protein 2)
- GIT1 (GIT ArfGAP 1)
- GOLM1 (golgi membrane protein 1)
- GRIK5 (glutamate ionotropic receptor kainate type subunit 5)
- GSE1 (Gse1 coiled-coil protein)
- H2AC6 (H2A clustered histone 6)
- HCAR3 (hydroxycarboxylic acid receptor 3)
- HMGCR (3-hydroxy-3-methylglutaryl-CoA reductase)
- HMGCS1 (3-hydroxy-3-methylglutaryl-CoA synthase 1)
- HTR3A (5-hydroxytryptamine receptor 3A)
- IDI1 (isopentenyl-diphosphate delta isomerase 1)
- INSIG1 (insulin induced gene 1)
- KDM6B (lysine demethylase 6B)
- KIZ (kizuna centrosomal protein)
- LILRB1 (leukocyte immunoglobulin like receptor B1)
- LY96 (lymphocyte antigen 96)
- MAP1LC3B (microtubule associated protein 1 light chain 3 beta)
- MAPKBP1 (mitogen-activated protein kinase binding protein 1)
- MXD4 (MAX dimerization protein 4)
- NAA80 (N-alpha-acetyltransferase 80, NatH catalytic subunit)
- NDE1 (nudE neurodevelopment protein 1)
- NFKB2 (nuclear factor kappa B subunit 2)
- NFKBIA (NFKB inhibitor alpha)
- NPEPPS (aminopeptidase puromycin sensitive)
- NR2F6 (nuclear receptor subfamily 2 group F member 6)
- OAS1 (2'-5'-oligoadenylate synthetase 1)
- OGA (O-GlcNAcase)
- OSGIN2 (oxidative stress induced growth inhibitor family member 2)
- PAF1 (PAF1 component of Paf1/RNA polymerase II complex)
- PHF3 (PHD finger protein 3)
- PLCB2 (phospholipase C beta 2)
- PLCD1 (phospholipase C delta 1)
- POLD4 (DNA polymerase delta 4, accessory subunit)
- PPARG (peroxisome proliferator activated receptor gamma)
- PPP1R15A (protein phosphatase 1 regulatory subunit 15A)
- PRKAB1 (protein kinase AMP-activated non-catalytic subunit beta 1)
- PTX3 (pentraxin 3)
- RABL3 (RAB, member of RAS oncogene family like 3)
- RBFOX2 (RNA binding fox-1 homolog 2)
- REEP1 (receptor accessory protein 1)
- RGS2 (regulator of G protein signaling 2)
- RNF144A (ring finger protein 144A)
- RRN3P1 (RRN3 pseudogene 1)
- SC5D (sterol-C5-desaturase)
- SCCPDH (saccharopine dehydrogenase (putative))
- SCD (stearoyl-CoA desaturase)
- SETD4 (SET domain containing 4)
- SF3A2 (splicing factor 3a subunit 2)
- SHC1 (SHC adaptor protein 1)
- SLC23A2 (solute carrier family 23 member 2)
- SLC33A1 (solute carrier family 33 member 1)
- SLC50A1 (solute carrier family 50 member 1)
- SMAD7 (SMAD family member 7)
- SNX11 (sorting nexin 11)
- SQLE (squalene epoxidase)
- ST3GAL1 (ST3 beta-galactoside alpha-2,3-sialyltransferase 1)
- STXBP1 (syntaxin binding protein 1)
- TIMM17A (translocase of inner mitochondrial membrane 17A)
- TMEM161A (transmembrane protein 161A)
- TMEM97 (transmembrane protein 97)
- TRAPPC14 (trafficking protein particle complex subunit 14)
- TRIM26 (tripartite motif containing 26)
- TSC22D3 (TSC22 domain family member 3)
- TULP3 (TUB like protein 3)
- UBQLN4 (ubiquilin 4)
- UNC119B (unc-119 lipid binding chaperone B)
- UNC45A (unc-45 myosin chaperone A)
- USF2 (upstream transcription factor 2, c-fos interacting)
- VILL (villin like)
- VPS26C (VPS26 endosomal protein sorting factor C)
- VPS33B (VPS33B late endosome and lysosome associated)
- WDCP (WD repeat and coiled coil containing)
- YIPF4 (Yip1 domain family member 4)

Decreased expression (99):
- SATB1 (SATB homeobox 1)
- LOC729164
- SLC12A2 (solute carrier family 12 member 2)
- CD248 (CD248 molecule)
- ZNF211 (zinc finger protein 211)
- SECISBP2 (SECIS binding protein 2)
- LASP1 (LIM and SH3 protein 1)
- MLLT11 (MLLT11 transcription factor 7 cofactor)
- MRM3 (mitochondrial rRNA methyltransferase 3)
- FADD (Fas associated via death domain)
- CRTAP (cartilage associated protein)
- IMPDH1 (inosine monophosphate dehydrogenase 1)
- RPL23AP32 (ribosomal protein L23a pseudogene 32)
- MYO1F (myosin IF)
- DNAJA2 (DnaJ heat shock protein family (Hsp40) member A2)
- EDAR (ectodysplasin A receptor)
- ENTR1 (endosome associated trafficking regulator 1)
- CST3 (cystatin C)
- IFIT1 (interferon induced protein with tetratricopeptide repeats 1)
- CDK5 (cyclin dependent kinase 5)
- CCNP (cyclin P)
- LRP3 (LDL receptor related protein 3)
- ACVR2B (activin A receptor type 2B)
- CTDP1 (CTD phosphatase 1)
- PRELID3B (PRELI domain containing 3B)
- GBF1 (golgi brefeldin A resistant guanine nucleotide exchange factor 1)
- ZKSCAN4 (zinc finger with KRAB and SCAN domains 4)
- QTRT2 (queuine tRNA-ribosyltransferase accessory subunit 2)
- MS4A6A (membrane spanning 4-domains A6A)
- EBNA1BP2 (EBNA1 binding protein 2)
- DECR2 (2,4-dienoyl-CoA reductase 2)
- NACC2 (NACC family member 2)
- MUTYH (mutY DNA glycosylase)
- MED15 (mediator complex subunit 15)
- CHRNA6 (cholinergic receptor nicotinic alpha 6 subunit)
- GNG3 (G protein subunit gamma 3)
- TRPV2 (transient receptor potential cation channel subfamily V member 2)
- RRP1 (ribosomal RNA processing 1)
- RRP9 (ribosomal RNA processing 9, U3 small nucleolar RNA binding protein)
- GNG10 (G protein subunit gamma 10)
- IFITM3 (interferon induced transmembrane protein 3)
- ATG14 (autophagy related 14)
- DBF4 (DBF4-CDC7 kinase regulatory subunit)
- CCL2 (C-C motif chemokine ligand 2)
- NEDD8 (NEDD8 ubiquitin like modifier)
- MAN1C1 (mannosidase alpha class 1C member 1)
- GCLM (glutamate-cysteine ligase modifier subunit)
- RFPL3 (ret finger protein like 3)
- TIMM10 (translocase of inner mitochondrial membrane 10)
- THBS4 (thrombospondin 4)
- TRIP10 (thyroid hormone receptor interactor 10)
- MRM1 (mitochondrial rRNA methyltransferase 1)
- FRG1 (FSHD region gene 1)
- RNF123 (ring finger protein 123)
- LACTB2 (lactamase beta 2)
- GPR27 (G protein-coupled receptor 27)
- NAP1L4 (nucleosome assembly protein 1 like 4)
- AUH (AU RNA binding methylglutaconyl-CoA hydratase)
- DNAJA3 (DnaJ heat shock protein family (Hsp40) member A3)
- MPP1 (MAGUK p55 scaffold protein 1)
- CHRNA2 (cholinergic receptor nicotinic alpha 2 subunit)
- MAP3K11 (mitogen-activated protein kinase kinase kinase 11)
- CISH (cytokine inducible SH2 containing protein)
- ZNF197 (zinc finger protein 197)
- RAB3IL1 (RAB3A interacting protein like 1)
- PRR3 (proline rich 3)
- PITPNM1 (phosphatidylinositol transfer protein membrane associated 1)
- CAPN7 (calpain 7)
- SLC25A24 (solute carrier family 25 member 24)
- CD82 (CD82 molecule)
- PPP2R5E (protein phosphatase 2 regulatory subunit B'epsilon)
- SIRT6 (sirtuin 6)
- JMJD1C (jumonji domain containing 1C)
- HOOK2 (hook microtubule tethering protein 2)
- ABHD3 (abhydrolase domain containing 3, phospholipase)
- ZNF140 (zinc finger protein 140)
- HMGB3P1 (high mobility group box 3 pseudogene 1)
- FMO4 (flavin containing dimethylaniline monoxygenase 4)
- TMEM131L (transmembrane 131 like)
- GTF2IRD1 (GTF2I repeat domain containing 1)
- C6orf47 (chromosome 6 open reading frame 47)
- TXLNA (taxilin alpha)
- MYO19 (myosin XIX)
- TPX2 (TPX2 microtubule nucleation factor)
- APBB3 (amyloid beta precursor protein binding family B member 3)
- PARG (poly(ADP-ribose) glycohydrolase)
- MORC3 (MORC family CW-type zinc finger 3)
- ABT1 (activator of basal transcription 1)
- IKZF5 (IKAROS family zinc finger 5)
- STAC (SH3 and cysteine rich domain)
- CCDC47 (coiled-coil domain containing 47)
- RPL34 (ribosomal protein L34)
- PAK1IP1 (PAK1 interacting protein 1)
- MRPS15 (mitochondrial ribosomal protein S15)
- WFDC2 (WAP four-disulfide core domain 2)
- RAB1B (RAB1B, member RAS oncogene family)
- DCTPP1 (dCTP pyrophosphatase 1)
- TMA16 (translation machinery associated 16 homolog)
- ZNF189 (zinc finger protein 189)
